# CPC006 HEPG2 6H-abt-888 (veliparib)-10.0

Organism: Homo sapiens
Source: Enrichr library LINCS L1000 Chem Pert
Set type: genes differentially expressed after treatment with a drug or compound
Resource: https://clue.io/

Up-regulated or higher (39):
- ABCF2 (ATP binding cassette subfamily F member 2)
- ABHD2 (abhydrolase domain containing 2, acylglycerol lipase)
- ACSBG1 (acyl-CoA synthetase bubblegum family member 1)
- ADRA1A (adrenoceptor alpha 1A)
- AFF2 (ALF transcription elongation factor 2)
- AHNAK (AHNAK nucleoprotein)
- ARF6 (ARF GTPase 6)
- ATP1B1 (ATPase Na+/K+ transporting subunit beta 1)
- BBS4 (Bardet-Biedl syndrome 4)
- C2orf68 (chromosome 2 open reading frame 68)
- CTNNAL1 (catenin alpha like 1)
- DKFZP434A062 (uncharacterized LOC26102)
- ELOVL6 (ELOVL fatty acid elongase 6)
- FBXO9 (F-box protein 9)
- GNL3L (G protein nucleolar 3 like)
- HOXA11 (homeobox A11)
- IL16 (interleukin 16)
- KANSL1L (KAT8 regulatory NSL complex subunit 1 like)
- KAZN (kazrin, periplakin interacting protein)
- KIRREL1 (kirre like nephrin family adhesion molecule 1)
- KLHL26 (kelch like family member 26)
- LCN2 (lipocalin 2)
- MARS1 (methionyl-tRNA synthetase 1)
- NPR1 (natriuretic peptide receptor 1)
- NR0B1 (nuclear receptor subfamily 0 group B member 1)
- NR0B2 (nuclear receptor subfamily 0 group B member 2)
- NR4A2 (nuclear receptor subfamily 4 group A member 2)
- PLXNB2 (plexin B2)
- PRR14 (proline rich 14)
- PTPRJ (protein tyrosine phosphatase receptor type J)
- RSU1 (Ras suppressor protein 1)
- RTN3 (reticulon 3)
- ST8SIA2 (ST8 alpha-N-acetyl-neuraminide alpha-2,8-sialyltransferase 2)
- ULK2 (unc-51 like autophagy activating kinase 2)
- ZNF821 (zinc finger protein 821)
- ZNF83 (zinc finger protein 83)
- ZWILCH (zwilch kinetochore protein)
- ZXDB (zinc finger X-linked duplicated B)
- ZXDC (ZXD family zinc finger C)

Down-regulated or lower (35):
- AAK1 (AP2 associated kinase 1)
- ADAM11 (ADAM metallopeptidase domain 11)
- ADGRB1 (adhesion G protein-coupled receptor B1)
- ALMS1 (ALMS1 centrosome and basal body associated protein)
- APOF (apolipoprotein F)
- AREG (amphiregulin)
- ARID3B (AT-rich interaction domain 3B)
- ASCC3 (activating signal cointegrator 1 complex subunit 3)
- ATF4 (activating transcription factor 4)
- ATXN2L (ataxin 2 like)
- BAD (BCL2 associated agonist of cell death)
- BAHD1 (bromo adjacent homology domain containing 1)
- BCKDK (branched chain keto acid dehydrogenase kinase)
- BCL10 (BCL10 immune signaling adaptor)
- CASP10 (caspase 10)
- CCDC22 (CCC complex scaffolding subunit CCDC22)
- CD3G (CD3 gamma subunit of T-cell receptor complex)
- DDX19A (DEAD-box helicase 19A)
- DNTTIP2 (deoxynucleotidyltransferase terminal interacting protein 2)
- EIF4B (eukaryotic translation initiation factor 4B)
- GNA15 (G protein subunit alpha 15)
- HAX1 (HCLS1 associated protein X-1)
- HBB (hemoglobin subunit beta)
- HCG4B (HLA complex group 4B)
- HLF (HLF transcription factor, PAR bZIP family member)
- HLTF (helicase like transcription factor)
- HSPA13 (heat shock protein family A (Hsp70) member 13)
- IFNA2 (interferon alpha 2)
- ITGA8 (integrin subunit alpha 8)
- KBTBD2 (kelch repeat and BTB domain containing 2)
- NMT1 (N-myristoyltransferase 1)
- NPY (neuropeptide Y)
- OPLAH (5-oxoprolinase, ATP-hydrolysing)
- RETREG2 (reticulophagy regulator family member 2)
- ZNF586 (zinc finger protein 586)
